Organism: Homo sapiens
Source: Harmonizome dataset NIBR DRUG-seq U2OS MoA Box Gene Expression Profiles
Set type: drug perturbation
Association: gene-drug perturbation associations by differential expression of gene following drug perturbation
Measurement: gene expression by RNA-seq

Increased expression (167):
APRT, RPS15, SSR4, COX8A, LGALS1, ECI1, NDUFA11, PHPT1, ANXA2, IFITM3, FTL, NDUFB10, RPL37A, COX5B, SEC61A1, NDUFA3, TIMP1, MFAP2, RPL28, SMPDL3A, IMPDH2, PLEC, GNAS, SSNA1, COX6B1,
C12orf57, DYNLRB1, CSNK1E, S100A6, MCM4, RPL15, RPLP2, SELENOM, ZNRD2, NDUFA13, MTA3, OLFML3, EIF5AL1, FAU, NDUFS7, NOC4L, HMGA1, TMEM147, NDUFB4, BLVRB, TBCB, CST3, TMEM9, PDLIM4, CSNK2B,
MICOS13, KRT17, SCAND1, S100A2, WDR13, ISG15, SNRPD2, SNRPB, PCOLCE, FIBCD1, PAFAH1B3, DPM3, CDC20, ATP5F1D, S100A9, PSMB6, LAMTOR1, BCAR1, RNF145, SCO2, ATOX1, AXL, RPL18A, MORF4L2, A1BG,
POLR2E, RPS6KB2, PKMYT1, SNX8, HSD17B10, POLR2L, POLR2M, TIMM17B, GSDMD, RPS5, UQCR11, AP2S1, WASF2, IER3, ELOB, MAP7D1, HYAL2, RHOG, ALKBH7, PSMB3, CIB1, LSR, PEX14, MVP, FKBP2,
SLC25A6, WDR46, EIF4EBP1, CRABP2, TMEM109, RPS27, ARF5, MMP14, VPS28, USP22, MFSD2B, PTGES2, COPE, SCN4A, CDCA4, HSPB1, PDGFRB, GNA11, XRCC1, METRN, HSD17B11, MT1E, KISS1, PDZD2, SYNPO,
FAAP20, TRIP6, TXN2, MAPKAPK3, POLR2I, RPL18, BAIAP2, RABGGTA, CSKMT, CAPNS1, RNASE1, BOK, MLF2, ECH1, HSPA4, TMEM214, IFRD2, CLCN7, PAQR4, GPC1, EIF3G, TK1, RNASEK, ARPP19, DLGAP4,
POLR2F, LSM7, EPHB3, MED25, RSL1D1, CORO1B, PRPF8, OLAH, BCKDK, EXOSC4, TMEM222, FBXW7, PRAF2, NAA38, RABAC1, TRIB3, CNFN

Decreased expression (395):
PRAME, ACTG1, HNRNPD, RBM3, RPL3, TSPAN5, PFDN1, WASHC5, SYNGR3, TUBB6, DHRS2, EEF1A1, ZCCHC17, RPL27A, PDXDC1, KTN1, PCLO, GTF2H5, TAF9, EIF1, RBM19, TPT1, TARDBP, CALM2, MAGEA4,
RPL5, DYNLL1, MTHFD2, THOC7, NBEAL1, PTMA, PACSIN2, RAB24, STMN1, S100A10, EIF4G2, RSL24D1, RPS23, HNRNPAB, RPL12, LAMTOR5, SUMO2, GINS2, FSTL1, FAM168B, XRCC6, PSMA1, RPL34, SELENOK, GSPT1,
UBE2A, RNF34, CCT2, OXSR1, SLC25A21, ERH, MCM3, PBDC1, PGK1, UBE2T, CLPTM1L, ATP6V0C, RPS17, HNRNPA2B1, COPA, RPS4X, MRPS7, RPL4, ATP5PF, MICAL2, RPS13, SNRPC, METTL1, PCLAF, BORCS7,
TMEM45A, PIP4K2B, B3GALT6, MTCH1, TXNDC5, ARPC1B, RPL6, KANK2, TCEAL8, POLR2B, RAB22A, CHCHD3, TOMM5, NCOA3, CENPF, SF3A1, BROX, TPM1, KIF3C, DNMT1, RPS8, CDKN3, NME1-NME2, TRIP13, ABCF1,
DNAJC5, RPS20, RNASE7, DDX5, YWHAG, ELAVL1, PSMB5, SAC3D1, MED12, SRSF7, TOMM70, CYTH3, PPA1, ID1, RPS27A, RRAS2, PAPSS1, TOP2B, GHITM, TYMS, NDN, PEBP1, ALKBH4, RPS12, ARPC1A,
ACBD6, LDHB, NAIF1, TFDP1, MELK, RTF2, MUSK, EBNA1BP2, YWHAE, YBX1, PPIF, RAN, PABPC4, EIF3L, XAGE1A, COMMD7, SRI, TMEM11, TRIM27, RNF7, FHL2, SPARC, NAPG, TXNL4A, GLRX5,
MTOR, PDIA3, MIOS, BAG2, NFKBIA, COTL1, NEFL, MAPK9, SEC13, CERS2, GDF15, RDH11, LPIN2, JMJD7-PLA2G4B, TMPO, CHCHD2, ACO2, ZNF185, PURB, HSDL1, BMS1, SPPL2A, ALAS1, ARPC5, SMIM12,
RPL23A, SPAG5, CPSF2, EIF3B, MFF, ANXA5, KDM5C, PEX13, ATP1B1, C9orf78, NME2, SRSF2, HADH, NSMCE3, UHMK1, FKBP3, RPL8, FADD, TRMT10C, DCTN3, CHCHD1, PEA15, DYNC1H1, SEC61B, RRM2,
ECI2, MAGEA3, APOBEC3B, PRR5L, TRMT5, B2M, PSRC1, RING1, TRIB2, SKA2, MAP2K1, PIP5K1A, ANXA1, RPL9, POP7, ZNF219, MAPK8, NSA2, PITPNB, SVBP, DDX46, CAMK2G, QTRT2, FYTTD1, SPG21,
TMEM225B, SNRPG, HMGB3, ARL2BP, SND1, FOXD1, TERF2IP, COX7A2, RPL27, ZFP64, CENPW, OTULIN, SF3B3, ANP32E, ZSCAN18, TUSC1, MRPS14, MRM2, NCOA4, ITGAV, AP5M1, UBE2D2, ZNF766, VTI1B, NPEPPS,
CITED2, PDCD6IP, SSRP1, DSCC1, HJURP, BEX2, TINF2, GNB1, WBP11, HERPUD1, GPC4, CENPN, LIMS1, COX6C, RAD54L, PGM3, NECAP2, HMGN3, FBXO22, CDC42BPB, CTSV, SPAG7, SURF6, ACTN1, MRPS11,
SRD5A3, HDHD5, NR3C1, IDS, RAB32, PRIM1, NCBP2AS2, ADCY7, CFAP20, MRPL9, USP34, PARP6, SMC5, RNF8, GPT2, DYNC1LI1, RNMT, ZNF529, PSMG2, HAUS8, TMED9, MRPL37, ATP6AP1, HINT1, GPR176,
PSMD14, CDC42, HILPDA, CCT6A, RPL36AL, PARK7, GPSM1, GGA3, MESD, RAD21, ERCC3, NLRP2B, TMA7, SOCS4, DPYSL2, LTV1, HINT3, PRDX3, DCAF4, PHAX, RAB2A, PRKCH, RACGAP1, FYRD1, GRSF1,
TAF7, NOL10, CRELD2, FAM3C, IFT57, LRRC37B, OLA1, NPM1, ARMC8, SEPTIN6, EEF1D, NUCB2, R3HDM1, MAP2K4, TSEN34, AKT3, CEP57, CLTA, TMX1, CYP26B1, TADA3, SIVA1, TBC1D9B, MPHOSPH6, PEPD,
HERPUD2, PTRH2, USP19, CUL9, ESYT1, ITGAE, MRFAP1, CCDC152, ABR, CMTM8, XRN2, LSM5, RFX2, C8orf58, SOX18, YBX3, AHCY, CHST1, C8orf88, KRT10, NDUFAF8, AGPS, MAP3K7CL, NCOA6, PCBP1,
REPS1, LAPTM4A, MRPL18, ACAA1, HACD3, PTGFRN, KIAA1671, TP53BP1, ZNF622, FEN1, USP1, DGUOK, NCAPD2, ALDH4A1, UGGT2, VDAC1, CLNS1A, FECH, CSTF2, GNL3

Gene set: BC-72-DZ30_0.1uM
Dose=0.1uM, Kinetin, PINK1 agonist;IKBKAP mRNA splicing corrector targeting ELP1, PINK1 (Novartis, 3830)
Link: https://pubchem.ncbi.nlm.nih.gov/compound/3830
